Organism: Homo sapiens
Source: Enrichr library RNAseq Automatic GEO Signatures Human
Set type: genes differentially expressed between conditions of a GEO RNA-seq study

Up-regulated or higher (250):
TBX19, DNAJB1, IFFO2, TCP11L2, KSR1, WHAMMP3, CXCR6, PCDHA9, PIK3IP1, RP11-848P1.9, CENPUP2, TMED7-TICAM2, NBPF26, DPH1, DNAJC19P5, DGKD, LGMN, RAB5B, RP13-638C3.6, JARID2, S1PR3, PARD6G, CD80, CNNM2, EEIG1,
GBP2, NBPF10, CD55, TAGAP, NUAK2, GUCA1B, RAB33B, PBXIP1, IGLC1, ZNF8, MARF1, WASF2, CYTH3, NEU1, PPP1R15B, HES1, GGNBP2, MED13L, EPG5, HBP1, YPEL4, LSMEM1, RP11-188C12.2, WNK4, OGA,
RBM33, LSS, HYPK, FERP1, ID2, KLHL6, NEK2, TRAF6, RFX3, CELF1, ISCU, RGS1, ZNF596, LAMA3, BRD4, MIDEAS, PPFIBP2, PGPEP1, NAALAD2, CLEC1A, IL5RA, IGFL4, KDM4A, RBM15, SAT1,
BCO2, THAP1, NSG1, TEX29, JUN, RP5-1056L3.3, KLK1, EIF1, PHF21A, SLC4A3, KLF6, YPEL2, CARS1, ILRUN, CTB-50E14.5, MRPS6, FAM193B, HLA-DRB4, IRF9, FLCN, SQSTM1, IGKV2D-28, ATF3, SLC2A3, TOR3A,
PHF1, ZNF165, SERPINA9, AC093838.4, FAM53C, HERC1, SCAF4, HSPA1B, AKIRIN2, MACO1, HLA-B, SARAF, CD24, RP11-490K7.4, GATAD2B, TSPAN13, MCC, CLCN6, UBE2H, RANBP10, UNC5CL, KPNA6, KIF6, ATXN2L, PSAP,
CLK1, KLHL11, MLLT3, RP11-216M21.1, IRF8, AOC3, TARS1, STIMATE-MUSTN1, IFRD1, XBP1, NMUR1, IP6K2, MMP14, CAB39L, LILRB1, ABHD12B, PIM1, ZFAND5, MTMR3, SCART1, SPTBN1, TRIB3, CHD2, FITM2, SCG5,
RIMS3, CCL5, ABCD4, DUSP1, TSC22D3, RP11-848G14.5, GOLGA2P11, SIAH1, SCD, LUC7L, DDIT3, OSCAR, CAVIN1, SLC25A25, YPEL5, TNFAIP3, LRRC25, SGK1, KLHL24, PCTP, DUSP10, RAB11FIP1, MAFG, CCDC85C, AARS1,
GAN, PHACTR1, TSC22D2, VEGFA, TNRC6B, LY9, SLC26A11, CD274, INHBE, SDCBP2, ENO2, IRF2BP2, KCND1, ZBTB43, UFD1, MXD1, ATXN7L2, HERPUD1, IST1, INSIG1, MT1X, NCALD, CDCP1, CBFA2T2, CTSB,
ASAH1, DDX50P1, GLG1, NBPF9, AP3S2, ITPR1, RP5-994D16.11, EFCAB12, CREBRF, LILRB5, ZNF223, ADCY10, OSER1, GOT1, DNASE2, AC006509.7, RP11-314N13.10, OVGP1, RNF114, ATF4, PPARGC1A, ZNF609, REPIN1, RASGEF1B, RBM14,
HMBOX1, NDUFC2-KCTD14, KCTD7, GDF15, SMAD7, CTCFL, UPP1, HSD17B2, PPP1R15A, NPIPB6, SLC43A1, PCDHGB6, ICAM4, AOC2, SESN2, UAP1L1, IGSF6, GADD45B, PLEKHM3, IFI30, NFE2L1, NHSL1, C3, MT2A, WDR86

Down-regulated or lower (250):
ABHD15, AC243687.1, ACADM, ACKR4, ACTMAP, ALDH1B1, ALG8, ASL, BMS1, BRI3BP, CALM1, CCDC142, CCDC71, CCNE1, CD180, CDC25A, CDC45, CDC6, CDHR2, CFAP47, CH507-9B2.1, CHAC2, CHPF2, CLCN2, CLSPN,
CMKLR1, CTD-3138B18.4, CTRL, DARS2, DDX1, DDX18, DDX28, DEGS1, DHDDS, DHX33, DHX9, DMC1, DNAJB12, DUSP2, DUT, E2F8, EGR1, ERCC6L, ETF1, EVI2B, EXOSC2, FAHD1, FAM156A, FAM86DP, FEN1,
FKBP5, FUS, GBE1, GEMIN5, GEN1, GNB3, GPATCH4, GRPEL1, GTF3C6, GTPBP4, H3-3B, HACD3, HAT1, HBEGF, HEATR1, HGH1, HK2, HNRNPM, IFT88, IGHV2-70, IGKJ3, IGKV2-24, IGLJ1, IGLJ3, ISG20L2,
JAGN1, JAKMIP3, KCNN3, KHDRBS1, KLRC4-KLRK1, LCMT2, LDHA, LMNB1, LPAR5, LRP8, LRRC59, LY86, MAGED1, MAGOH, MAK16, MANEAL, MCM4, MESD, METTL1, MLH1, MMACHC, MOB3A, MOCS3, MRM2, MRPL1,
MRPS17, MSH2, MT-ATP6, MT-CO1, MT-CO2, MT-CO3, MT-CYB, MT-ND2, MT-ND3, MT-ND4, MT-ND4L, MT-ND5, MTCH2, MTERF1, MYC, NAA11, NAA20, NAPRT, NAT10, NDRG4, NDUFAF1, NEBL, NFE2L3, NOLC1, NOP16,
NOP58, NPHP3-ACAD11, NSUN2, NUCLEOLIN, NUFIP1, NUP35, NUTM2D, OXCT1, PA2G4, PACSIN1, PCNA, PHF23, PLEKHB1, PLEKHG2, PMM2, PNO1, POFUT1, POLA1, POLD3, POLE2, POLE3, POLR1B, POLR1G, POP1, PPIEL,
PPP1R10, PPP2R1B, PRAMENP, PRKDC, PRMT6, PRPF4, PSMD1, PSME3, PSMG1, PTPN7, PUDP, PUM3, PWP1, RAG2, RAP1GAP2, RARS1, RASSF2, RBM12, RGS16, RNF43, RP11-145E5.5, RP11-61N20.3, RP11-717K11.2, RP11-723O4.6, RP11-75L1.2,
RPL4P6, RPL7L1, RRM2, RRP1B, RRP36, RRP7A, SAMD9L, SCG3, SDAD1, SELL, SETD9, SFPQ, SIK1, SIX5, SKIC8, SLC16A6, SLC8A1, SMIM19, SNRPD1, SPDYE17, SRSF2, SRSF3, STON1, SUPT16H, SURF6,
SYK, TFDP1, TIMM10, TIMM23, TIPIN, TLR7, TMLHE, TNF, TOE1, TPI1P2, TRAF1, TRIP13, TRMT10C, TRMT6, TSEN2, TSPAN11, TSR1, TTN, TUBA8, TUBB1, TWNK, TXNIP, TYMS, UBASH3B, UNG,
USF3, UTP20, UTP3, UTP4, WNT3, XRCC2, XRCC5, XRCC6, ZBTB21, ZBTB9, ZC3H4, ZFP36, ZMAT1, ZNF132, ZNF200, ZNF202, ZNF324, ZNF37BP, ZNF417, ZNF584, ZNF597, ZNF737, ZNF765, ZNF778, ZNF827

Set: Trib3 C-Myc-Associated Lymphomagenesis Ube3B-Mediated GSE126258 1.2
Study: GSE126258
